# benzbromarone

Organism: Homo sapiens
Source: DSigDB
Evidence: expression signature from Connectivity Map microarrays

Up in HL60 cells (47):
MCM4, LMAN1, YWHAZ, SRSF1, DDX3X, CASP2, EXOC5, RRN3, TSN, SNAP23, RRN3P2, TBC1D3P1-DHX40P1, NXT2, CLIC4, UBXN4, PICALM, CAPRIN1, FLI1, GTF2I, LYST, GLUD2, API5, MCL1, STX16, ADAM10,
GNA13, CCNG2, VPS37A, FH, PTBP3, PSAT1, CHP1, ERLIN1, CDV3, RRN3P1, CD46, RNGTT, ITGA4, PRKAR1A, RNFT1, VAMP3, TMED2, MAT2A, RCAN1, COPA, ATP13A3, STIP1

Up in MCF7 cells (3):
IRF9, IFIT1, S100A8

Up in PC3 cells (1):
- BAX (BCL2 associated X, apoptosis regulator)
